Organism: Homo sapiens
Source: Enrichr library LINCS L1000 Chem Pert
Set type: genes differentially expressed after treatment with a drug or compound
Resource: https://clue.io/

Up-regulated or higher (162):
AAK1, ACTG1, ADAM11, ADCY2, ADH5, AGK, AKAP8L, AKR1C1, AMOT, AMZ2, ANXA2P1, ANXA2P2, AP2S1, AP3S2, APEH, ARG2, ARHGAP33, ARHGAP35, ASPH, ASRGL1, ATF7IP, ATG4B, AURKA, BCKDK, BCL10,
BCL6, BSPRY, BTD, BTNL3, C21orf91, C5, CASP1, CBLL1, CCDC144A, CCDC25, CCL25, CCND2, CCR3, CDH3, CDHR1, CDO1, CEP104, CFH, CILP, CLCN7, CLDN7, CMAS, CNTN1, COL1A1, COL4A3,
COPS7A, COPZ2, DCTD, DCTN5, DDX19A, DECR1, DICER1, DKFZP434A062, DMAC2, DNTTIP2, DSG2, DTL, DVL1, DYNC2LI1, EDA, EIF3D, EIF4B, ELF5, EML3, EN1, ERG, FBL, FBXL12, FBXO9, FNBP1,
FOXM1, GAPDH, GLRA3, GNB1L, GPX1, GRK4, GRK6, GYS1, HADHA, HIGD1B, HIGD2A, HMBS, HNF4G, HSD17B11, HSP90B1, HSPH1, IGHM, IGLV6-57, IL17RC, INF2, IRS4, ISYNA1, ITGB3, IVD, JPT2,
KAT7, KHDRBS3, KIF22, KRT38, LCN2, LOXL1, MAIP1, MAP3K7, MAP3K7CL, MAP4K5, MAP7D1, MARS1, MELK, MNAT1, MPIG6B, MTMR7, NOS3, NOTCH1, NOX4, NPHS1, NR0B1, NR0B2, NR2F6, NR3C1, NREP,
NRG1, OAS1, OAS2, PHGDH, PKP3, PNOC, PPP1R9A, PPP4C, PTK2B, RBM15B, REG1CP, RETREG2, RETSAT, RITA1, RSU1, SEC63, SFN, SMARCD2, ST3GAL6, STX1A, TBC1D1, TBX10, TCAF1, TM4SF1, TMEM97,
TNK2, TRIM13, UBE2C, UBE3B, UBQLN2, VWA7, XK, YJU2, ZNF586, ZNF821, ZNF83, ZXDB

Down-regulated or lower (85):
CGGBP1, MYL9, ASF1B, NRSN2, CCL5, EED, BICD1, CTTN, HNRNPH3, IPO13, APOOL, CHD8, BEND5, DCAF8, ERLIN1, BRD4, XBP1, CNOT6, GUCA2B, ATXN7L1, ACTR5, PDE4DIP, CYFIP2, EAF2, JMJD6,
BMP7, BAHCC1, CRIPT, LSR, DDAH1, RASGRF1, ARID5B, LPGAT1, ITCH, ASGR2, CNOT4, TNFRSF4, KCND3, PSME2, CYP2A7P1, ALOX5AP, HPCAL4, NRTN, H2AC6, ALDOA, EGFR, KIF14, C2CD2, CTRL, ADGRE5,
ATP6V0A2, FKBP4, IGF1R, NALF2, MFSD1, BFAR, STAT5B, GRK3, HRH3, DAXX, BNC2, ANO10, CXCR5, HCN2, ASB1, ESRP2, PPP1R17, IL6, PGM1, IREB2, AHNAK, CNTNAP1, CLSTN1, BCL6, CNIH1,
CLEC1B, CHKA, CDKN1C, DEGS1, ATF1, CACNB1, CEP164, BBS10, TPI1, DHX35

Gene list: CPC006 MDST8 6H-arachidonyl trifluoro-methyl ketone-80.0
